Organism: Homo sapiens
Source: Harmonizome dataset LINCS L1000 CMAP Chemical Perturbation Consensus Signatures
Set type: small molecule perturbation
Association: gene-small molecule associations by differential expression of gene following small molecule perturbation
Measurement: gene expression by L1000 assay

Increased expression (2):
PPP1R13B ABCC5

Decreased expression (3):
- TUBB6 (tubulin beta 6 class V)
- PRKCH (protein kinase C eta)
- PFKL (phosphofructokinase, liver type)

Set: BRD-K08389119
